Organism: Homo sapiens
Source: Enrichr library LINCS L1000 Chem Pert
Set type: genes differentially expressed after treatment with a drug or compound
Resource: https://clue.io/

Up-regulated or higher (53):
OLFM4, FGFR2, CPM, ALDH1A2, BEX4, KDM5D, ANOS1, CXCL1, EIF1AY, DMBT1, DHCR24, GPM6B, MSMB, ARMCX2, FABP4, LAMP3, MEIS2, GPX2, TMC5, ASS1, TFPI2, LCN2, RGS1, SERPINF1, TGM2,
KRT19, TSPAN8, HPGD, ROBO1, ADRB2, VAV3, CDKN2A, CXCL8, CEACAM6, NIBAN1, STOM, GPNMB, CFB, FBLN1, CHI3L1, CXCL2, SFTPC, FMO2, DDX3Y, MMP9, CELF2, MMP12, TCN1, G0S2, EGFL6,
LPL, LUM, FOSB

Down-regulated or lower (25):
- ACAA2 (acetyl-CoA acyltransferase 2)
- ALB (albumin)
- AMIGO2 (adhesion molecule with Ig like domain 2)
- ANK3 (ankyrin 3)
- CRIP1 (cysteine rich protein 1)
- DDX10 (DEAD-box helicase 10)
- EEF1A2 (eukaryotic translation elongation factor 1 alpha 2)
- ERBB2 (erb-b2 receptor tyrosine kinase 2)
- F2RL1 (F2R like trypsin receptor 1)
- GLIPR1 (GLI pathogenesis related 1)
- HOPX (HOP homeobox)
- HOXC6 (homeobox C6)
- KLK6 (kallikrein related peptidase 6)
- MAP7 (microtubule associated protein 7)
- MAPKAPK3 (MAPK activated protein kinase 3)
- MB (myoglobin)
- MICAL2 (microtubule associated monooxygenase, calponin and LIM domain containing 2)
- PAWR (pro-apoptotic WT1 regulator)
- PGAP3 (post-GPI attachment to proteins phospholipase 3)
- PHLDA1 (pleckstrin homology like domain family A member 1)
- PLAT (plasminogen activator, tissue type)
- RAI14 (retinoic acid induced 14)
- SNX10 (sorting nexin 10)
- TAGLN (transgelin)
- XIST (X inactive specific transcript)

Gene list: LJP005 HS578T 3H-tozasertib-3.33
